Organism: Homo sapiens
Source: Enrichr library LINCS L1000 Chem Pert
Set type: genes differentially expressed after treatment with a drug or compound
Resource: https://clue.io/

Up-regulated or higher (28):
- GYG2 (glycogenin 2)
- BARX2 (BARX homeobox 2)
- API5 (apoptosis inhibitor 5)
- DBH (dopamine beta-hydroxylase)
- NR2F6 (nuclear receptor subfamily 2 group F member 6)
- CHIC2 (cysteine rich hydrophobic domain 2)
- ADIPOR2 (adiponectin receptor 2)
- PMM2 (phosphomannomutase 2)
- HPCAL4 (hippocalcin like 4)
- AMDHD2 (amidohydrolase domain containing 2)
- ACSBG1 (acyl-CoA synthetase bubblegum family member 1)
- IDE (insulin degrading enzyme)
- CACNB2 (calcium voltage-gated channel auxiliary subunit beta 2)
- PPP1R17 (protein phosphatase 1 regulatory subunit 17)
- FAM149B1 (family with sequence similarity 149 member B1)
- PNLIPRP2 (pancreatic lipase related protein 2 (gene/pseudogene))
- CEBPE (CCAAT enhancer binding protein epsilon)
- AKR1C1 (aldo-keto reductase family 1 member C1)
- RAB27A (RAB27A, member RAS oncogene family)
- CEP97 (centrosomal protein 97)
- TWF2 (twinfilin actin binding protein 2)
- AICDA (activation induced cytidine deaminase)
- IL1R1 (interleukin 1 receptor type 1)
- BMP15 (bone morphogenetic protein 15)
- GINS1 (GINS complex subunit 1)
- CREBBP (CREB binding lysine acetyltransferase)
- ASAP3 (ArfGAP with SH3 domain, ankyrin repeat and PH domain 3)
- FPR2 (formyl peptide receptor 2)

Down-regulated or lower (34):
DNTTIP2, PPP1R13B, P4HTM, CEBPZ, SCYL3, KCNC3, ATP6V0A2, PSORS1C2, AAK1, CLEC16A, TAF4, ANKRD12, PRRC2C, CEP104, ELF5, PLEKHH3, ITCH, GNAI3, RETSAT, IRF5, PDE4DIP, PRKX, OTOF, ICAM2, IRS4,
ZKSCAN5, ZWILCH, ZSWIM1, ARHGAP12, SYT11, CRAT, CD4, ITSN1, ABI2

Gene list: CPC014 SKB 24H-gr-239-10.0
